# Trimethylation 36 H3K36Me3 Guides GSE110323 1

Organism: Homo sapiens
Source: Enrichr library RNAseq Automatic GEO Signatures Human
Set type: genes differentially expressed between conditions of a GEO RNA-seq study

Up-regulated or higher (250):
ABCB4 ABCC6P1 ABHD4 ACACB ACAT2 ACE2 ACOT1 ACOX2 ACSM2A ACSM2B ACSM5 ACSS2 ADGRG5 ADGRV1 AGMO AGR2 AGTR1 AKAP7 AKR1B10 AKR1B15 AKR1D1 ALAD ALB ALDH3A2 ALDH8A1
ANG ANGPTL3 ANGPTL8 AOC4P APOA4 APOA5 ARG1 ATP2B2 BCAS1 BDH1 BHMT C1orf115 C2orf72 C6 CA5A CACNB4 CBR1 CCL16 CETN3 CGN CHRDL2 CIDEB CIDEC CPT1A CPZ
CTXND1 CUBN CYP17A1 CYP19A1 CYP21A2 CYP3A7 CYP4F3 CYP51A1 CYP8B1 DBH DCAF6 DCDC1 DDAH1 DGAT2 DIO1 DKK4 DNAJC22 DOK4 DPP4 DPYD DPYS DPYSL2 DYDC2 EBP ECM2
EHHADH ELOVL6 ENPP2 ENPP3 ENTPD5 EPHA1 F13B FABP1 FAM114A1 FAXDC2 FBLN5 FDFT1 FGFR2 FMO5 FUT6 G6PC1 GALM GAST GBA3 GBP1 GC GJB1 GPAM GPD1 GRTP1
GSTA1 GSTA2 H1-2 H2AC6 H2BC4 H4C8 HAL HEPHL1 HMGCR HMGCS1 HMGCS2 HOGA1 HPR HSD17B2 IDI1 IGSF23 IL1R1 IL1RN IL22RA1 IL40 INHBC ISOC1 ITIH1 ITIH3 KHK
KLHL13 KLKB1 KNG1 LACTBL1 LDHD LEAP2 LGALS2 LIMA1 LIPG LOX LPIN1 MAB21L4 MAGEH1 MASP1 MAT1A MEP1A MICB MIXL1 MPC1 MPC2 MPP1 MPP7 MPV17L MSMO1 MT1F
MT1G MT1X MTARC2 MYOM1 NAB1 NCMAP NEB NGEF NHERF4 NONOP2 NOS2 NSDHL NT5E OIT3 OSBP2 OTC PCK1 PCOLCE2 PCSK9 PDZK1 PGLYRP2 PIK3AP1 PKLR PLA2G12B PLCH2
PLG PLIN1 PLPPR1 PNPLA3 PON1 PRLR PROM1 PRPF38A PRPSAP2 PTGDR2 RBP2 RP11-397G17.1 RP11-404G16.2 RP11-407N17.3 RRBP1 SAA4 SC5D SCARA3 SEC16B SERPINA10 SERPINA12 SERPINA6 SERPINI1 SGK2 SHBG
SKP2 SLC17A1 SLC22A25 SLC22A7 SLC22A9 SLC25A43 SLC25A45 SLC25A47 SLC26A3 SLC27A2 SLC2A10 SLC2A2 SLC30A10 SLC51A SLC5A11 SLC6A4 SLCO1B3 SLCO4C1 SMLR1 SMPDL3A SNX10 SNX4 SORCS2 SPAG5 SPTLC3
SPTSSA STRADB TAFA5 TINAG TLCD4 TMEM106A TMEM97 TMT1A TNFSF10 TP53INP2 TRIM10 TUBB1 UAP1 UGT1A1 UGT1A6 UGT2B11 UGT2B27P UGT2B4 UGT2B7 UNC93A UPP2 UROC1 USP18 VNN1 XPNPEP2

Down-regulated or lower (250):
ADAM19, ADARB1, AIFM2, ALPK3, ANKRD20A5P, APH1B, APLP1, ARG2, ARSI, ASB2, B3GNT7, BAIAP2L1, BIK, BIN1, BLOC1S2, BRSK2, CACNA1H, CACNB1, CALU, CARMIL2, CASC3, CAVIN4, CCND1, CCND2, CD24,
CD37, CEMIP2, CHUK, CLCN3, CLDN6, CMTM3, CNN1, COLGALT2, CPXM1, CRIPTO, CSGALNACT1, CSGALNACT2, CSMD3, CTXN1, CYTH2, CYTH3, DBN1, DBNDD2, DCAF4, DCBLD2, DCDC2, DDX21, DHX37, DIPK1B, DLG4,
DLG5, DOCK4, DSC2, DTNA, DYNC2H1, EEF1A2, EFNB3, EIF5, ELAPOR2, ELK3, EMP3, EPHB1, ERO1B, F2R, FADS3, FAM135A, FAT1, FBLIM1, FKBP1B, FMNL1, FSCN1, FSTL3, GARNL3, GARS1, GART,
GDF11, GDPD1, GK, GLIPR2, GMIP, GOLGA2P7, GPC2, GPSM1, GRAMD1A, GRB10, HDAC7, HK1, HRC, HSD11B2, IGFBP3, IL11, INHBB, INO80E, INPP5J, ITGA5, KAT2B, KCNJ10, KCTD15, KIF5C, KLC1,
KLHL5, KREMEN2, KRT17, KRT19, KRT23, L1CAM, L3MBTL3, LAPTM5, LARP6, LCK, LDLRAD3, LIMD2, LMBRD1, LMO4, LOXL3, MAPK8IP1, MCAM, MED12L, MEX3D, MGAT5B, MICALL1, MLLT11, MMP19, MMP2, MPP2,
MSANTD3, MSANTD3-TMEFF1, MSI1, MTHFD1L, MTHFD2, MUC15, MYH7, NCS1, NDRG4, NECAP2, NES, NGFR, NOP9, NOTCH3, NRP1, NRP2, OLAH, ORAI2, OSCAR, P2RX1, PALM, PCDHB13, PCDHB16, PCSK5, PDLIM3,
PFDN1, PGM2L1, PIGM, PLA2G2A, PLCB1, PLCD3, PLEKHG2, PLEKHG5, PLEKHO1, PLP1, PLPPR3, PMAIP1, PNMA8A, PPL, PRR36, PRRC2B, RASGRF2, RASSF2, RBM24, RGCC, RHBDF1, RHOQ, RINL, RIPOR1, RIPPLY3,
RNASEH1, RNF41, RP5-1187M17.10, RPL7L1, RRP12, S100A3, S100A4, S100A6, SAT1, SBK1, SBK2, SCRN1, SDC3, SDF2L1, SEC62, SEL1L, SEMA3A, SERINC5, SESTD1, SETD7, SGPP1, SGTA, SHC2, SIPA1, SLC22A11,
SLC2A1, SLC2A3, SLC36A1, SLC39A10, SLC4A7, SLC7A1, SMN1, SMN2, SMTN, SNN, SOCS2, SOX8, SPON2, SPTBN2, SQSTM1, SRSF12, STX3, SULT1C4, SYT11, SYTL2, TBC1D16, TBKBP1, TEAD2, TES, TEX15,
TGFB1I1, THBS1, THBS2, TMEFF1, TMEM268, TMEM59L, TMSB4X, TP53BP1, TUBA1A, TUBB2B, TUBB3, TUBB6, VANGL2, VASP, VCAN, VLDLR, WASF3, WDR4, WSB1, XPO5, YDJC, ZC4H2, ZCCHC24, ZNF385A, ZYX

Study: GSE110323
